AD-89-LX67_0.1uM
Homo sapiens, Harmonizome dataset NIBR DRUG-seq U2OS MoA Box Gene Expression Profiles

Dose=0.1uM, (5R,8S)-7-[(2S)-2-[[(2S)-2-cyclohexyl-2-[[(3R)-1-ethylpiperidine-3-carbonyl]amino]acetyl]amino]-3,3-dimethylbutanoyl]-N-[(3S)-1-(cyclopropylamino)-1,2-dioxohexan-3-yl]-10,10-dimethyl-7-azadispiro[3.0.45.14]decane-8-carboxamide (Novartis, 25257124)

Link: https://pubchem.ncbi.nlm.nih.gov/compound/25257124
Set type: drug perturbation
Association: gene-drug perturbation associations by differential expression of gene following drug perturbation
Measurement: gene expression by RNA-seq

Increased expression (76):
GLS2 MYL2 ANO9 KRT18 RPS15 RPS5 NDUFA11 VAPA TAGLN FAU RPL37A ATOX1 RPLP2 IMPDH2 PYCR1 RPS7 CCNE1 MTHFD1 CCNI RPL18A ROMO1 PSMB3 TMEM109 BLVRB SYTL1
TIMP1 SNRPA LGALS1 PCOLCE PGP RPL28 NDUFA13 CDKN3 POLR2L COX5B RPS16 BCL2A1 ZNF852 SNRPD2 OSER1 BUD31 RPS27 BSG KEAP1 DNAJC8 RPS27L UQCR11 RPL18 RPS24 DDX5
OVOL3 PGRMC2 NDUFB10 RPL15 YDJC HSP90AB1 KRT17 SNU13 LACC1 MFGE8 ARGLU1 COX8A WDR46 RUVBL2 MICALL2 UBC MIER2 BOP1 KRT81 PPM1F RPS29 PLEC S100A6 SNRPB MICALL1
PPP4R2

Decreased expression (97):
- DHRS2 (dehydrogenase/reductase 2)
- BNIP3L (BCL2 interacting protein 3 like)
- HNRNPAB (heterogeneous nuclear ribonucleoprotein A/B)
- ACTG1 (actin gamma 1)
- CHD1L (chromodomain helicase DNA binding protein 1 like)
- NENF (neudesin neurotrophic factor)
- UHMK1 (U2AF homology motif kinase 1)
- TPT1 (tumor protein, translationally-controlled 1)
- ATXN2 (ataxin 2)
- SVBP (small vasohibin binding protein)
- KANSL2 (KAT8 regulatory NSL complex subunit 2)
- TAF11 (TATA-box binding protein associated factor 11)
- HAUS5 (HAUS augmin like complex subunit 5)
- ZNF787 (zinc finger protein 787)
- TMEM106C (transmembrane protein 106C)
- COG5 (component of oligomeric golgi complex 5)
- KDM1A (lysine demethylase 1A)
- PYURF (PIGY upstream open reading frame)
- CBY1 (chibby 1, beta catenin antagonist)
- SPAG5 (sperm associated antigen 5)
- CTSB (cathepsin B)
- FTH1 (ferritin heavy chain 1)
- HNRNPA2B1 (heterogeneous nuclear ribonucleoprotein A2/B1)
- MRGBP (MRG domain binding protein)
- BCL9 (BCL9 transcription coactivator)
- RAP1GAP2 (RAP1 GTPase activating protein 2)
- RNASE3 (ribonuclease A family member 3)
- SDR39U1 (short chain dehydrogenase/reductase family 39U member 1)
- USP32 (ubiquitin specific peptidase 32)
- BCL9L (BCL9 like)
- NME4 (NME/NM23 nucleoside diphosphate kinase 4)
- STT3B (STT3 oligosaccharyltransferase complex catalytic subunit B)
- USP19 (ubiquitin specific peptidase 19)
- RPL29 (ribosomal protein L29)
- PACSIN2 (protein kinase C and casein kinase substrate in neurons 2)
- SURF4 (surfeit 4)
- ELAVL1 (ELAV like RNA binding protein 1)
- TXNRD1 (thioredoxin reductase 1)
- GFOD2 (Gfo/Idh/MocA-like oxidoreductase domain containing 2)
- EIF2B1 (eukaryotic translation initiation factor 2B subunit alpha)
- CNOT9 (CCR4-NOT transcription complex subunit 9)
- CASC3 (CASC3 exon junction complex subunit)
- RAB34 (RAB34, member RAS oncogene family)
- POTEF (POTE ankyrin domain family member F)
- CLPTM1L (CLPTM1 like)
- TIPRL (TOR signaling pathway regulator)
- PYCR2 (pyrroline-5-carboxylate reductase 2)
- ACTN1 (actinin alpha 1)
- SMIM10L1 (small integral membrane protein 10 like 1)
- SMG1 (SMG1 nonsense mediated mRNA decay associated PI3K related kinase)
- TERF2 (telomeric repeat binding factor 2)
- DHX38 (DEAH-box helicase 38)
- PDZD11 (PDZ domain containing 11)
- APEX1 (apurinic/apyrimidinic endodeoxyribonuclease 1)
- MED20 (mediator complex subunit 20)
- MRPL20 (mitochondrial ribosomal protein L20)
- STMN1 (stathmin 1)
- PSMB8 (proteasome 20S subunit beta 8)
- MUSK (muscle associated receptor tyrosine kinase)
- MTCH1 (mitochondrial carrier 1)
- TTC39C (tetratricopeptide repeat domain 39C)
- NCAPD2 (non-SMC condensin I complex subunit D2)
- ERH (ERH mRNA splicing and mitosis factor)
- KAT7 (lysine acetyltransferase 7)
- TMED9 (transmembrane p24 trafficking protein 9)
- MYO18A (myosin XVIIIA)
- AFG3L2 (AFG3 like matrix AAA peptidase subunit 2)
- NDN (necdin, MAGE family member)
- CEBPD (CCAAT enhancer binding protein delta)
- B4GAT1 (beta-1,4-glucuronyltransferase 1)
- VPS72 (vacuolar protein sorting 72 homolog)
- SPATS2L (spermatogenesis associated serine rich 2 like)
- PKM (pyruvate kinase M1/2)
- TM7SF3 (transmembrane 7 superfamily member 3)
- HNRNPR (heterogeneous nuclear ribonucleoprotein R)
- RANGRF (RAN guanine nucleotide release factor)
- ARHGEF19 (Rho guanine nucleotide exchange factor 19)
- ZNF529 (zinc finger protein 529)
- CDK4 (cyclin dependent kinase 4)
- POC1A (POC1 centriolar protein A)
- GPX8 (glutathione peroxidase 8 (putative))
- MAPK8 (mitogen-activated protein kinase 8)
- LUC7L2 (LUC7 like 2, pre-mRNA splicing factor)
- SRPK2 (SRSF protein kinase 2)
- PRPSAP2 (phosphoribosyl pyrophosphate synthetase associated protein 2)
- HDAC1 (histone deacetylase 1)
- CBX3 (chromobox 3)
- SNAP47 (synaptosome associated protein 47)
- ARHGAP17 (Rho GTPase activating protein 17)
- KCTD20 (potassium channel tetramerization domain containing 20)
- MRPS2 (mitochondrial ribosomal protein S2)
- MNT (MAX network transcriptional repressor)
- POLR1A (RNA polymerase I subunit A)
- IRF2BP2 (interferon regulatory factor 2 binding protein 2)
- CRNKL1 (crooked neck pre-mRNA splicing factor 1)
- DNAJB6 (DnaJ heat shock protein family (Hsp40) member B6)
- NEDD4L (NEDD4 like E3 ubiquitin protein ligase)
